BRD-K66426634_-666_MCF7_6.0_h_10.0_um
Homo sapiens, Harmonizome dataset LINCS L1000 CMAP Signatures of Differentially Expressed Genes for Small Molecules

Set type: small molecule perturbation
Association: gene-small molecule associations by differential expression of gene following small molecule perturbation
Measurement: gene expression by L1000 assay

Increased expression (15):
- 1060P11.3
- BASP1 (brain abundant membrane attached signal protein 1)
- GAS1 (growth arrest specific 1)
- GLRX (glutaredoxin)
- HSPA1A (heat shock protein family A (Hsp70) member 1A)
- MAP7 (microtubule associated protein 7)
- MAPT (microtubule associated protein tau)
- PRKD3 (protein kinase D3)
- PTK2 (protein tyrosine kinase 2)
- SGK1 (serum/glucocorticoid regulated kinase 1)
- SIK1 (salt inducible kinase 1)
- SLC1A1 (solute carrier family 1 member 1)
- SLC2A3 (solute carrier family 2 member 3)
- SLC31A2 (solute carrier family 31 member 2)
- TPD52L1 (TPD52 like 1)

Decreased expression (8):
- CCL20 (C-C motif chemokine ligand 20)
- DEFA5 (defensin alpha 5)
- IFI6 (interferon alpha inducible protein 6)
- ISG15 (ISG15 ubiquitin like modifier)
- KCNMA1 (potassium calcium-activated channel subfamily M alpha 1)
- MT1M (metallothionein 1M)
- PLCB3 (phospholipase C beta 3)
- SFTPB (surfactant protein B)
